Ponatinib_COLO 205
Homo sapiens, Harmonizome dataset Tahoe Therapeutics Tahoe 100M Perturbation Atlas

Ponatinib perturbation in COLO 205 cell line (Tahoe Therapeutics)

Set type: drug perturbation
Association: gene-drug perturbation associations by differential expression of gene following drug perturbation
Measurement: gene expression by RNA-seq

Increased expression (100):
- B2M (beta-2-microglobulin)
- MBNL2 (muscleblind like splicing regulator 2)
- GAPDH (glyceraldehyde-3-phosphate dehydrogenase)
- HSP90B1 (heat shock protein 90 beta family member 1)
- HLA-B (major histocompatibility complex, class I, B)
- ZMYND8 (zinc finger MYND-type containing 8)
- TPT1 (tumor protein, translationally-controlled 1)
- SPTBN1 (spectrin beta, non-erythrocytic 1)
- ZKSCAN1 (zinc finger with KRAB and SCAN domains 1)
- P4HB (prolyl 4-hydroxylase subunit beta)
- SCD (stearoyl-CoA desaturase)
- GFPT1 (glutamine--fructose-6-phosphate transaminase 1)
- CALR (calreticulin)
- PABPC1 (poly(A) binding protein cytoplasmic 1)
- RHOBTB3 (Rho related BTB domain containing 3)
- ENO1 (enolase 1)
- NDRG1 (N-myc downstream regulated 1)
- PDIA3 (protein disulfide isomerase family A member 3)
- ERO1A (endoplasmic reticulum oxidoreductase 1 alpha)
- NEDD9 (neural precursor cell expressed, developmentally down-regulated 9)
- ATP2C2 (ATPase secretory pathway Ca2+ transporting 2)
- TMSB10 (thymosin beta 10)
- RPL35A (ribosomal protein L35a)
- MT2A (metallothionein 2A)
- P4HA1 (prolyl 4-hydroxylase subunit alpha 1)
- RPL23 (ribosomal protein L23)
- AKAP9 (A-kinase anchoring protein 9)
- FTH1 (ferritin heavy chain 1)
- TMPRSS4 (transmembrane serine protease 4)
- LOC112694756 (uncharaterized LOC112694756)
- FTL (ferritin light chain)
- HLA-C (major histocompatibility complex, class I, C)
- PPARGC1A (PPARG coactivator 1 alpha)
- CANX (calnexin)
- HLA-A (major histocompatibility complex, class I, A)
- ERC2 (ELKS/RAB6-interacting/CAST family member 2)
- LDHA (lactate dehydrogenase A)
- EIF1 (eukaryotic translation initiation factor 1)
- TOP2A (DNA topoisomerase II alpha)
- MBOAT2 (membrane bound glycerophospholipid O-acyltransferase 2)
- AHNAK (AHNAK nucleoprotein)
- CDHR2 (cadherin related family member 2)
- TRERF1 (transcriptional regulating factor 1)
- S100A10 (S100 calcium binding protein A10)
- DSTN (destrin, actin depolymerizing factor)
- CSTB (cystatin B)
- SPDYA (speedy/RINGO cell cycle regulator family member A)
- PER2 (period circadian regulator 2)
- PARP4 (poly(ADP-ribose) polymerase family member 4)
- CREB3L2 (cAMP responsive element binding protein 3 like 2)
- RBCK1 (RANBP2-type and C3HC4-type zinc finger containing 1)
- MT1X (metallothionein 1X)
- HLA-E (major histocompatibility complex, class I, E)
- MPHOSPH8 (M-phase phosphoprotein 8)
- N4BP2L2 (NEDD4 binding protein 2 like 2)
- WDR45B (WD repeat domain 45B)
- RUNX1 (RUNX family transcription factor 1)
- LOC102724023 (glutamine amidotransferase class 1 domain containing 3B)
- AGR2 (anterior gradient 2, protein disulphide isomerase family member)
- ANXA1 (annexin A1)
- SCARB1 (scavenger receptor class B member 1)
- PGK1 (phosphoglycerate kinase 1)
- BPTF (bromodomain PHD finger transcription factor)
- LRRFIP1 (LRR binding FLII interacting protein 1)
- KLF6 (KLF transcription factor 6)
- CALU (calumenin)
- MEIS2 (Meis homeobox 2)
- RPLP1 (ribosomal protein lateral stalk subunit P1)
- KRT19 (keratin 19)
- NUCB2 (nucleobindin 2)
- RNF149 (ring finger protein 149)
- NCKAP5 (NCK associated protein 5)
- IFI27 (interferon alpha inducible protein 27)
- TPI1 (triosephosphate isomerase 1)
- IFI6 (interferon alpha inducible protein 6)
- PTPRF (protein tyrosine phosphatase receptor type F)
- AFF1 (ALF transcription elongation factor 1)
- TMEM59 (transmembrane protein 59)
- NAALADL2 (N-acetylated alpha-linked acidic dipeptidase like 2)
- MKI67 (marker of proliferation Ki-67)
- RPS27 (ribosomal protein S27)
- NUCKS1 (nuclear casein kinase and cyclin dependent kinase substrate 1)
- ELF3 (E74 like ETS transcription factor 3)
- AOPEP (aminopeptidase O (putative))
- RBPJ (recombination signal binding protein for immunoglobulin kappa J region)
- ACBD3 (acyl-CoA binding domain containing 3)
- ATXN1 (ataxin 1)
- UBC (ubiquitin C)
- NEBL (nebulette)
- MYO1E (myosin IE)
- NCOR1 (nuclear receptor corepressor 1)
- ANXA4 (annexin A4)
- GSE1 (Gse1 coiled-coil protein)
- ARHGAP12 (Rho GTPase activating protein 12)
- CD9 (CD9 molecule)
- RPS19 (ribosomal protein S19)
- HSPA5 (heat shock protein family A (Hsp70) member 5)
- NAMPT (nicotinamide phosphoribosyltransferase)
- RFX2 (regulatory factor X2)
- MTDH (metadherin)

Decreased expression (100):
EPSTI1, RNF213, GMDS, INTS6, VCL, STAT1, DNAJC15, STS, SP100, MX1, CYP3A5, RIGI, PARP14, HCN1, PLSCR2, ZSWIM6, DDX60L, CHST11, MAP7, PLSCR1, ARHGAP26, EXT1, MX2, RSAD2, NFAT5,
CTNNA1, SMAD3, TRIO, DDX60, RABGAP1L, FNDC3B, LYZ, AREG, ANXA2, TM4SF19, VMP1, CATSPERB, YWHAZ, ANKRD10, IFIT3, PRKCA, LPP, XAF1, LMO7, OAS3, ETV6, TSHZ2, B4GALT5, ATP10B, TJP1,
SAMD9, IFIT2, DIAPH1, EIF2AK2, ERBIN, OAS2, ADAR, IFNGR1, TNS4, UBAP2, NPSR1, NF1, SAMD12, FBXW7, SPAG9, SSH2, HSPH1, FBXO39, BCL2L1, PMP22, AKAP13, PDLIM5, NABP1, SETX, ARIH1,
PARP9, POF1B, LAP3, KIF16B, NR6A1, DGKH, HSP90AA1, MCL1, ASPH, PNPT1, ABCA1, SYNE2, DIP2B, PRKCE, MSI2, NUP98, USP53, SIPA1L1, CYRIB, RAB10, VPS37B, GULP1, TUFT1, PSPC1, HNRNPC
